# fulvestrant-6918

Organism: Homo sapiens
Source: Harmonizome dataset CMAP Signatures of Differentially Expressed Genes for Small Molecules
Set type: small molecule perturbation
Association: gene-small molecule associations by differential expression of gene following small molecule perturbation
Measurement: gene expression by microarray

Increased expression (99):
- ACACB (acetyl-CoA carboxylase beta)
- ANKRD12 (ankyrin repeat domain 12)
- ARG2 (arginase 2)
- ASTE1 (asteroid structure-specific endonuclease 1)
- ATF5 (activating transcription factor 5)
- ATP6V0E1 (ATPase H+ transporting V0 subunit e1)
- BICD2 (BICD cargo adaptor 2)
- BLTP2 (bridge-like lipid transfer protein family member 2)
- CEACAM6 (CEA cell adhesion molecule 6)
- CEP290 (centrosomal protein 290)
- CLCN3 (Cl-/H+ antiporter 3)
- CPE (carboxypeptidase E)
- CPNE3 (copine 3)
- CXCL2 (C-X-C motif chemokine ligand 2)
- DSC2 (desmocollin 2)
- DYNC2LI1 (dynein cytoplasmic 2 light intermediate chain 1)
- E2F8 (E2F transcription factor 8)
- EEF1D (eukaryotic translation elongation factor 1 delta)
- EGF (epidermal growth factor)
- EIF4G1 (eukaryotic translation initiation factor 4 gamma 1)
- ELMO2 (engulfment and cell motility 2)
- FAM149B1 (family with sequence similarity 149 member B1)
- FAS (Fas cell surface death receptor)
- FGF2 (fibroblast growth factor 2)
- GPC4 (glypican 4)
- HAUS6 (HAUS augmin like complex subunit 6)
- HNRNPUL1 (heterogeneous nuclear ribonucleoprotein U like 1)
- HOOK1 (hook microtubule tethering protein 1)
- HOXB5 (homeobox B5)
- HSPG2 (heparan sulfate proteoglycan 2)
- IFIT2 (interferon induced protein with tetratricopeptide repeats 2)
- IMPACT (impact RWD domain protein)
- IQGAP1 (IQ motif containing GTPase activating protein 1)
- IRF2 (interferon regulatory factor 2)
- KIAA0485
- KLHL24 (kelch like family member 24)
- KRAS (KRas proto-oncogene, GTPase)
- LRP12 (LDL receptor related protein 12)
- LYPLA1 (lysophospholipase 1)
- MARCKS (myristoylated alanine rich protein kinase C substrate)
- MED13L (mediator complex subunit 13L)
- NAA60 (N-alpha-acetyltransferase 60, NatF catalytic subunit)
- NBN (nibrin)
- NME5 (NME/NM23 family member 5)
- NMT2 (N-myristoyltransferase 2)
- NPM3 (nucleophosmin/nucleoplasmin 3)
- NUP62CL (nucleoporin 62 C-terminal like)
- ORAI3 (ORAI calcium release-activated calcium modulator 3)
- OSBPL3 (oxysterol binding protein like 3)
- OXR1 (oxidation resistance 1)
- PACSIN3 (protein kinase C and casein kinase substrate in neurons 3)
- PBXIP1 (PBX homeobox interacting protein 1)
- PCLO (piccolo presynaptic cytomatrix protein)
- PGK1 (phosphoglycerate kinase 1)
- PHF3 (PHD finger protein 3)
- PMAIP1 (phorbol-12-myristate-13-acetate-induced protein 1)
- PNISR (PNN interacting serine and arginine rich protein)
- PPIA (peptidylprolyl isomerase A)
- PRKACB (protein kinase cAMP-activated catalytic subunit beta)
- PRMT2 (protein arginine methyltransferase 2)
- PRRC2C (proline rich coiled-coil 2C)
- PSME4 (proteasome activator subunit 4)
- PTP4A2 (protein tyrosine phosphatase 4A2)
- RAD23B (RAD23 nucleotide excision repair protein B)
- RBL2 (RB transcriptional corepressor like 2)
- RLIG1 (RNA 5'-phosphate and 3'-OH ligase 1)
- RMND5A (required for meiotic nuclear division 5 homolog A)
- RPL14 (ribosomal protein L14)
- RPL38 (ribosomal protein L38)
- SAXO6 (stabilizer of axonemal microtubules 6)
- SEC14L1 (SEC14 like lipid binding 1)
- SETDB1 (SET domain bifurcated histone lysine methyltransferase 1)
- SF1 (splicing factor 1)
- SF3B1 (splicing factor 3b subunit 1)
- SGCB (sarcoglycan beta)
- SLC16A3 (solute carrier family 16 member 3)
- SLC7A1 (solute carrier family 7 member 1)
- STEEP1 (STING1 ER exit protein 1)
- SUGP1 (SURP and G-patch domain containing 1)
- TBC1D30 (TBC1 domain family member 30)
- TBL1X (transducin beta like 1 X-linked)
- TCAF1 (TRPM8 channel associated factor 1)
- TGFBR3 (transforming growth factor beta receptor 3)
- TGIF2 (TGFB induced factor homeobox 2)
- TGOLN2 (trans-golgi network protein 2)
- TMBIM1 (transmembrane BAX inhibitor motif containing 1)
- TPP2 (tripeptidyl peptidase 2)
- TPR (translocated promoter region, nuclear basket protein)
- TWF1 (twinfilin actin binding protein 1)
- UBOX5 (U-box domain containing 5)
- URB1 (URB1 ribosome biogenesis factor)
- USF2 (upstream transcription factor 2, c-fos interacting)
- USP6 (ubiquitin specific peptidase 6)
- WWC2 (WW and C2 domain containing 2)
- ZBTB38 (zinc finger and BTB domain containing 38)
- ZCCHC10 (zinc finger CCHC-type containing 10)
- ZFX (zinc finger protein X-linked)
- ZNF107 (zinc finger protein 107)
- ZNF668 (zinc finger protein 668)

Decreased expression (100):
GABRR2, MAD1L1, ADAM15, PECR, IFI30, CYB5R2, ARAF, SLC41A3, PRPF8, CDA, DPM2, TM7SF2, EMP3, TECR, ALG3, GYS1, TOR4A, P2RX4, MPDU1, GSTM2, SH3BGRL3, IFI6, PPP1CA, FAM86C1P, TTLL7,
GRPR, UBE2M, SHARPIN, LOXL1, NUTF2, PCDH12, SLC2A8, EIF2S3, ELP3, CDC37, PSENEN, TCTN2, KMT5A, GNB1L, SAMD9, MLF2, SMU1, SYTL2, ARL2, CYB5R1, BSG, DENND5B, PSMC3, RPP25, B3GNT2,
POLR2J2, MOSPD3, JUNB, PLP2, POTEKP, EML4, DEAF1, TRABD, MTA2, RRAS, CTDP1, PHKG2, VPS33A, CRIP2, CAPNS1, POLR2J, MAP4K2, GNG7, TSKU, DCLRE1A, POGK, GNA13, LCP1, PRMT5, PSAT1,
GET3, EDC3, TRAPPC2L, RNF19A, DEF6, TOP6BL, PCYT2, TMEM230, APOBEC3C, ERI3, TAF13, CHRNA5, GLTP, TBL1XR1, BCKDHA, GMIP, YIPF5, TNFRSF12A, ALDH18A1, TSPAN1, TMEM212, HYAL3, CEP85, PGD, DDA1
